7d CFB
Rattus norvegicus, Enrichr library TG GATES 2020

Set type: genes differentially expressed in rat or human cells and tissues after a compound
Resource: https://toxico.nibiohn.go.jp/english/

Genes (489):
Clec4a2, Cxhxorf38, Bmf, Eci2, Pira2, Tnfrsf1b, Adam11, Atp11c, Zdhhc2, Ergic1, Cd46, Acp3, Scfd2, Slc25a25, Abcb9, Decr1, Mcrip2, Selenow, Acot2, Clcn6, Idi1, Xdh, Spink1, Acadsb, Stard3nl,
Nim1k, Slc4a4, Mup4l1, Suclg1, Cyp1a2, Aldh5a1, Cd200r1, Hmgcr, Igll2, Tmt1b, Cpt1b, Ptprk, LOC100912167, Irs3, Cds1, Lpl, Lpin2, Abhd6, Selenop, Tenm2, Slc27a1, Retsat, Ugp2, Nr3c1, Slc27a2,
Dpt, Dgat1, Polg, Crot, Vnn1, Miox, Slc35d2, Aqp3, Acbd6, Junb, Pdgfrb, Coq10a, Pgrmc2, Pkib, Rin2, Adh4, Psma1, B4galt1, Impa2, Apoa4, Dact2, Pdia5, Rtn4, Pycr3, Elovl2,
Aldh1b1, Il3ra, Acot12, Magee1, Thnsl2, Ift57, Comtd1, Rasgrp2, Mpc2, Slc20a2, Abcg5, Acadm, Lix1l, Tmem176a, Spa17, H1f0, Slc41a2, Slc22a8, Chic1, Acad10, Dnajb11, Slc22a5, Atp2b2, Enc1, Stac3,
APOO-PS, Ccnc, Cltb, Ankh, Slc29a1, Aldh1l2, Slc9a9, Rtn4rl2, Aspg, Tfrc, Timm21, Ctps2, LOC100912469, Krt23, Eri2, Nrep, Eci1, Ech1, Khnyn, Acot3, Awat1, Gulo, Sult2a6, Gca, Elovl6,
Mrpl14, Fgl2, Vldlr, Apeh, C5h1orf50, R3hdm2, Acyp2, Aoc1, Sorl1, Asns, Hdhd3, Hspd1, Pard6b, Sdc1, Hlcs, Ten1, Crat, Atosa, Tob1, Nat8, Slc26a1, Psma7, Lgals2, Acot4, Gpr108,
Ifitm3, Fyco1, Mysm1, Duoxa1, Spin2b, Zwint, Cyp17a1, Bmp8a, Dhrs4, Cacna2d3, Dap, Bphl, Igfals, Rap2c, Ociad2, C1S1, Abcd3, Fndc3b, Tusc3, Samm50, Scd, Prune2, Cidea, Zfp697, Srsf1,
Srd5a1, Rab30, Etfdh, Ccnd1, Psmb10, Crem, Sugct, Plin2, Slc43a1, Slc17a4, Nap1l1, Slc13a4, Acad11, Ddah1, St3gal1, Cmss1, Acot8, Bcl2l11, Armc9, Ndufa3, C8h11orf65, Gsdmd, Il7r, Gfra3, Elapor1,
Npdc1, Chchd3, LOC684841, Mgat4b, Chrna2, Obp3, Coq5, Ccl6, Tmem14c, Agmo, Neu2, Cyb5b, Tmem86a, Cyp4a1, Pon3, Tmem38b, Cpt2, LOC102552343, Sybu, Sbspon, Inhbe, Aldh1l1, Ghitm, Commd6, Abhd11,
Oxsm, Zscan5b, Anxa7, Nr1h4, Vwa8, Cyp2t1, Ddx21, Mipep, Flot2, Bbs2, Timm10b, Sh2d4a, Klkb1, Kgd4, Pmm1, Cd300a, Tent5c, Rmdn2, Hivep1, Hsd11b1, Mgll, Hspb1, Fabp3, Dab1, Fmo5,
Bcor, Cyp4f17, Atg10, Papss2, Cpt1a, Nectin3, Btg2, Tcerg1, Phlda3, Nucb2, Chchd6, Hmgcl, Pnpla3, Ahctf1, Alcam, Qpct, G0s2, Lrp3, Glt1d1, Aqp7, Adam15, Atf5, Bst2, Gpd2, Prxl2b,
Pdzph1, Gde1, Otub2, Acaa2, Clec2d2l2, Mecr, Stn1, Nupr1, Inhba, Hsd17b7, Cyp4a3, Rnf144b, Rnf8, Zfp672, Nfyb, Cd5l, Tm7sf2, Tsc22d1, Fads2, Me1, Pex11a, Txnrd3, Cbx1, Nipal2, Myo1b,
Ttc17, H6pd, Hsd11b2, LOC134484068, Abcg2, Nob1, Adss1, Parvb, Eif4ebp1, Fabp7, Dio1, Slc66a3, Slc22a4, Skil, Atp5if1, Mterf2, Hdc, Tkfc, Ctla2a, Isoc2b, S100g, Prodh1, Eef2k, Pnpo, P2ry2,
Net1, Hacl1, Acot1, Epha3, Lamc2, Hadha, Csrp1, Dele1, Rbbp8, Cr1l, Smco4, Acadl, Tmed9, Aco2, Foxn3, Sucla2, Slc17a3, Rgs2, Gaa, Apoa5, Myorg, Hibch, Tomm5, Acsm3, Creg1,
Snx10, Pank1, Insig2, Acsf2, Lox, Rgs16, Acmsd, Slc30a1, Ssx2ip, S1pr1, Adig, F5, Apom, Coq7, Smpdl3a, Clmb, Tcea3, Rad23a, Hspa4l, Mab21l3, Ugt2b34l1, Slc25a21, Atp6v1b2, Wfdc3, Acat1,
LOC501038, Acsl3, Gcdh, Sdf2l1, Adtrp, Mmd2, Serpina7, Bcl6b, Aig1, Apmap, Aldh1a1, Fcna, GM14744, Mmp24, Acot9, Adam22, Ly75, Mnd1, Pprc1, Mafb, Sox7, Abcg8, Cyp4f6, Metap1d, Abtb3,
Trim37, Immt, Pex19, Cd14, Acot7, Hyal3, Tbc1d9, Abhd16a, Pfkfb1, Foxa3, Slc25a20, Id2, Abhd12, Hacd1, Lpcat3, Extl1, Ehhadh, Lrg1, Xpnpep2, Hmgcs2, Abhd4, Rcan1, Psph, Gramd2b, Tyms,
Hyou1, Lgals1, Fads1, Ptgfrn, Fn3k, Ca5a, Pklr, Foxp2, Urad, Cyp2j4, Arhgef28, Slc25a12, Rbp2, Perp, Serpina11, Gprasp3, Tyro3, Acacb, LOC102550606, Lgsn, Acadvl, Aco1, Aqp8, Ift25, Tom1l1,
Abca8a, Mgat2, Cyp2f4, Phtf2, Plekhb1, Cadps2, Hsd17b4, Hsdl2, Slco1b2, Hacd2, Casp3, Hadhb, Spmip11, Abhd2, Coq10b, Mest, Popdc2, Tmem64, Chchd10, Ptprm, Sgcb, Orc3, Ddb2, Fzd4, Gne,
Mindy2, Vegfb, Esr1, Stard5, Lrpprc, Dhdds, Rab14, Decr2, Aqp9, Asb5, Gorasp2, Acsm5, Lrp5, Abhd1
